Gene list: Low-Input Multiplexed Microfluidic Assay GSE99757 1
Species: Mus musculus
Database: Enrichr library RNAseq Automatic GEO Signatures Mouse
Study: GSE99757
Set type: genes differentially expressed between conditions of a GEO RNA-seq study

Up-regulated or higher (250):
Cartpt, Tcap, Mlip, Asb11, Morf4l2, Ube2v2, Tmem14a, Eno1, Pfn4, Dnaaf11, Pak3, Pcna, Crym, Fam171b, Ccny, Ppp1r1a, Hpcal4, Mllt11, Hspb3, Ankrd46, Vxn, Wnt2, Eif4a2, Asns, Prkar2b,
Sertm1, Pdyn, Usp14, Pja2, Mat2a, Gdpd1, Ndfip1, Fkbp1a, Hpca, Kcnv1, Rab3b, Itfg1, Tspan3, Sh3bgrl3, Zfp365, Cdh13, Smim7, Idh3a, Rab5a, Tmem215, Nefl, Map3k6, Myo5b, Sertad4b, Tram1l1,
Stmn1, Foxg1, Tomm70a, Acsl5, Nap1l2, Mdh1, Zfp938, Fam3c, Hmgcr, Hnmt, Synpr, Gpm6a, Dbpht2, Cacybp, Pgam2, Yipf4, Fgfr1op2, Pomk, Rhot1, Fkbp1b, Ostm1, Plpp1, Lrrc4c, Mapk1, Gnpda1,
Rap1b, Fam174a, Ier5, Scfd1, Capza2, Rprm, Tspan13, Xbp1, Dgkb, Sar1a, Pfn2, Grpel1, Snx10, Cd200, Cck, Scamp4, Aagab, Qrfpr, Syt5, Polr3k, Arpp19, Crbn, Mapk10, Fkbp3, Pld3,
Mat2b, Pcsk9, Ackr2, Cpe, Dpcd, Vip, Fezf2, Rpn1, Thumpd1, Ovol2, Cox6a2, Tspyl1, Ube2w, Pin1, Ldha, Rangap1, Btbd10, Gm15542, Atp6v1d, Psmd14, Cbln2, Slc39a10, Snca, Pdha1, Mfsd1,
Arhgdig, Gm4202, Rrp7a, Sec13, Tubb2a, Prkar1b, Map9, Atp6v1c1, Tbrg1, Gorasp2, Pcdh11x, Atxn10, Ywhaz, Grp, Rgs14, Kcnmb2, Btbd1, Man2b1, Atp6v1h, Mmd, Psen1, Snx7, Bnip3, Moap1, Cdc50a,
Slc25a14, Glb1, Pten, Sst, Tnfrsf21, Ndfip2, Arx, Dysf, Tac2, Mff, Necap1, Hacd3, Gm8203, Dusp14, Slc26a4, Uchl1, B4gat1, Smu1, Pgap4, Serinc1, Serpini1, Dynll1, Mef2c, Tcta, Rab6a,
Rtf2, Cx3cl1, Egln3, Astn1, Gmfb, Ghitm, Got1, Brix1, Arl6ip1, Alas1, Cmip, Eif1a, Ergic2, Dynlt3, Lnpk, Meis2, Epha4, Ydjc, Wdr75, Ptges2, Pcdh10, Ap1s1, Hspbp1, Enc1, St6galnac5,
Cep19, Stt3a, Lrpap1, Rars1, Ndufa9, Unc50, Bysl, Atp6ap2, Gm20604, Cntn1, Tmem9b, Tusc3, Gde1, Nrgn, Sub1, Cops7a, Tm9sf2, Hspa5, Klf6, Saraf, Grem2, Il1rap, Snx5, Necab2, Rit2,
Zwint, Ddn, Jpt1, Nceh1, Clvs2, Sqstm1, Zfp266, Rasgrp1, Pja1, Ubl4a, Pdia6, Hspa8, Itpka, Srsf7, Ccnd2, Ngef, Chn1, Dkk3, Pgam1, Lamp5, Eipr1, Htatip2, Mzt1, Pde1a, Chchd6

Down-regulated or lower (250):
Gm11760, Rnf146, Zranb1, P3h3, Il22, Slc25a28, Nsmaf, Unc5c, Pcp2, Rtl8b, Auts2, Acrbp, Ccdc6, Nipbl, Epc1, Map7d1, Tnfaip1, Sars2, Slc39a13, Csdc2, Atg2a, Pdcd11, Megf11, Pola1, Nscme3l,
Nasp, Cbln3, Slc22a4, Baz2a, Ankrd39, Sbk1, Flywch2, Def8, Gm20589, Zdhhc18, Mecp2, Setd7, Tepsin, Unc13d, Gm11599, Gm15666, Pcyox1l, Klf7, Gpsm1, Klhdc8b, Plekha3, Gramd1b, Btbd3, Gm13542, Klf9,
Agap1, Mrps23, Lipe, Cyth1, Cabp2, Cacng2, Cramp1, Fastk, Hpcal1, Arhgef18, Grk4, Baz1b, Ghdc, Fads6, Spen, Neurod1, Scnn1g, Selenom, Tex36, Tpcn1, Rph3a, Fdxr, Dlat, Col7a1, Abhd17a,
Sidt2, Plekhm2, Pea15a, Tmem80, Kmt2c, Ppp1r8, Vps37c, Rec8, Mpp7, Clip1, Dhx16, Pkp3, Pvalb, Insrr, Dtx1, Furin, Brca2, Elavl3, Lime1, Inpp5a, Zfp91, Trpc4ap, Smarcc2, Cabp7, Kcna1,
Tbc1d4, Map4, Cfp, Phf21a, Dpf2, Cxcr2, Ctcf, Sall2, Enpp1, Ces5a, Gak, Eef1d, Mcemp1, Sipa1l3, Abcc1, Rasa4, Amt, Mllt6, Pcbp4, Kcng4, Capns1, Mbd6, Slc25a20, Doc2g, Fndc5,
Ankhd1, Grina, Akap9, Ppp1r17, Dctn1, Egfl8, Spata2, Nectin4, Coro2b, Zfp866, Ctbp2, Grk3, Cdr2l, Kcna2, Chkb, Sf1, Dock10, Zmiz1, Chd4, Zfp369, Iffo2, Dcaf8, Mylk4, Zfp282, Kirrel3,
Sema4g, Slc6a5, Pde5a, Tmem109, AC182748.3, Plcb4, Irx2, Akap7, Mapk8ip1, Ptpn11, Eps8l2, Caps2, Syt9, Thra, Smarcb1, Zfp862-ps, Trim8, Ctnna3, Slco3a1, Nfyc, Vamp2, Camk2n2, Mapt, Ca8, Hnrnpl,
Egln2, Gm20379, Drc5, Mindy2, Ccz1, Ebf1, Frat2, Tnk2, Rbm33, Zbtb4, Tnrc6a, Gm17132, Emsy, Slc22a15, Zbtb7a, Galnt7, Slc5a1, Nhlh2, Ccdc134, Gigyf1, Steap2, Patz1, Krtcap2, Rpl13a, Crb1-ps,
Slc32a1, Ywhae, Krt25, Lars2, Dmtf1l, Spr-ps1, Ltbp3, Rbm10, Ubtf, Pcbp2, Zcchc8, Golga2, Cpsf7, Dstyk, Swt1, Camta1, Pecam1, Onecut2, Rnf152, GM21897, Sfpq, Gng13, Zfp598, Ppm1d, Nlrc3,
Cnpy1, Dcp2, Srsf1, Fus, Nr2f2, Irs2, Ddx3x, Tmem259, Gm37102, Ccdc9, Il22b, Ormdl3, Krabd3, Adam11, Shisa6, Gcgr, Cpt1b, Grb2, Rgl2, Icmt, Bptf, Gnat1, Trpm3, Cul7, Cerk
